Gene list: BA-16-GI09_0.1uM
Species: Homo sapiens
Database: Harmonizome dataset NIBR DRUG-seq U2OS MoA Box Gene Expression Profiles
Description: Dose=0.1uM, Tram-34, Gardos channel, SK41, IK1) Channel Blockers;Intermediate Conductance K(Ca) 3.1 (IKCa1 targeting KCNN4 (Novartis, 656734)
Link: https://pubchem.ncbi.nlm.nih.gov/compound/656734
Set type: drug perturbation
Association: gene-drug perturbation associations by differential expression of gene following drug perturbation
Measurement: gene expression by RNA-seq

Increased expression (6):
- RHOG (ras homolog family member G)
- PPDPF (pancreatic progenitor cell differentiation and proliferation factor)
- MT1E (metallothionein 1E)
- MGST2 (microsomal glutathione S-transferase 2)
- APRT (adenine phosphoribosyltransferase)
- MTLN (mitoregulin)

Decreased expression (2):
NFKBIA, SAV1
